# mianserin-6260

Organism: Homo sapiens
Source: Harmonizome dataset CMAP Signatures of Differentially Expressed Genes for Small Molecules
Set type: small molecule perturbation
Association: gene-small molecule associations by differential expression of gene following small molecule perturbation
Measurement: gene expression by microarray

Increased expression (96):
IFNA10, SH2D3A, MUC3B, TRPV1, AP5Z1, PHOX2A, MGC12488, SLC38A7, MAP4, SLC7A1, IGHM, RGS10, RRP15, EHMT2, JUNB, C14orf93, SLC1A4, NOD1, MNDA, HOXB7, TUBA3C, HMOX1, ARHGAP44, PLXNA1, NEK9,
IL5RA, KIAA0930, PPP5C, INPP5B, DCAF1, PLCH1, POFUT1, SHANK2, HSD17B14, LOXL3, ABCB9, TOP3A, B3GNT4, SLC16A7, HLA-J, ADGRG2, BCL7A, ELOVL2, TOP6BL, RUNX1, RNF122, LPL, HLA-DMA, GLRX3, FSCN3,
OR2H2, ASPH, SLC7A8, KCNQ3, PLK4, SLC12A8, BIRC3, ARHGAP26, PLAC1, PDE4DIP, WSB1, MBNL2, ZNF165, CHRM3, FBXO4, MID1, KCNAB1, CEP97, MAPK13, MARK4, IFIT1, ZNF428, ZNF174, CEP162, UBXN6,
DMC1, BCL2L10, KIF26B, PRB3, EXPH5, BCAT1, ATF3, HOXC8, MTHFR, UBOX5, KRT31, PCDHGB5, PRB1, ZNF34, OASL, PON3, BTF3P11, GLYR1, VAMP5, ATP2B4, LPIN2

Decreased expression (97):
- NCSTN (nicastrin)
- WDR76 (WD repeat domain 76)
- FOXRED2 (FAD dependent oxidoreductase domain containing 2)
- MAP3K11 (mitogen-activated protein kinase kinase kinase 11)
- SLC4A2 (solute carrier family 4 member 2)
- GARRE1 (granule associated Rac and RHOG effector 1)
- ROBO1 (roundabout guidance receptor 1)
- H3C8 (H3 clustered histone 8)
- H2BC4 (H2B clustered histone 4)
- DBR1 (debranching RNA lariats 1)
- SND1-IT1 (SND1 intronic transcript 1)
- TMEM254 (transmembrane protein 254)
- COBL (cordon-bleu WH2 repeat protein)
- PUS7L (pseudouridine synthase 7 like)
- JADE3 (jade family PHD finger 3)
- DSN1 (DSN1 component of MIS12 kinetochore complex)
- CEMIP2 (cell migration inducing hyaluronidase 2)
- LRFN3 (leucine rich repeat and fibronectin type III domain containing 3)
- SFT2D2 (SFT2 domain containing 2)
- NDST2 (N-deacetylase and N-sulfotransferase 2)
- SEC61A2 (SEC61 translocon subunit alpha 2)
- RGS19 (regulator of G protein signaling 19)
- P2RY6 (pyrimidinergic receptor P2Y6)
- EVPL (envoplakin)
- PGGT1B (protein geranylgeranyltransferase type I subunit beta)
- RANGRF (RAN guanine nucleotide release factor)
- DNM1 (dynamin 1)
- LRRC42 (leucine rich repeat containing 42)
- PPP1R13L (protein phosphatase 1 regulatory subunit 13 like)
- CLASP1 (cytoplasmic linker associated protein 1)
- ATP8B1 (ATPase phospholipid transporting 8B1)
- TUBA3D (tubulin alpha 3d)
- APBB3 (amyloid beta precursor protein binding family B member 3)
- TMEM131L (transmembrane 131 like)
- KMT5A (lysine methyltransferase 5A)
- CCNL2 (cyclin L2)
- LRIF1 (ligand dependent nuclear receptor interacting factor 1)
- RAMP1 (receptor activity modifying protein 1)
- SMA4
- OR7E47P (olfactory receptor family 7 subfamily E member 47 pseudogene)
- F8 (coagulation factor VIII)
- CRIPT (CXXC repeat containing interactor of PDZ3 domain)
- RAPGEF6 (Rap guanine nucleotide exchange factor 6)
- PIM2 (Pim-2 proto-oncogene, serine/threonine kinase)
- TTF2 (transcription termination factor 2)
- DNAAF2 (dynein axonemal assembly factor 2)
- EFL1 (elongation factor like GTPase 1)
- H1-4 (H1.4 linker histone, cluster member)
- IL17RA (interleukin 17 receptor A)
- ADGRL2 (adhesion G protein-coupled receptor L2)
- ASB9 (ankyrin repeat and SOCS box containing 9)
- SLC68A1 (solute carrier family 68 member 1)
- SMPDL3B (sphingomyelin phosphodiesterase acid like 3B)
- VCPKMT (valosin containing protein lysine methyltransferase)
- MRPL52 (mitochondrial ribosomal protein L52)
- TPST2 (tyrosylprotein sulfotransferase 2)
- SLC8B1 (solute carrier family 8 member B1)
- GADD45G (growth arrest and DNA damage inducible gamma)
- OGDH (oxoglutarate dehydrogenase)
- AEN (apoptosis enhancing nuclease)
- CHST12 (carbohydrate sulfotransferase 12)
- TPTE (transmembrane phosphatase with tensin homology)
- ABCA11P (ATP binding cassette subfamily A member 11, pseudogene)
- ZNF253 (zinc finger protein 253)
- ZKSCAN3 (zinc finger with KRAB and SCAN domains 3)
- FCHO1 (FCH and mu domain containing endocytic adaptor 1)
- RINT1 (RAD50 interactor 1)
- MYL12A (myosin light chain 12A)
- CDKN2AIP (CDKN2A interacting protein)
- SLC38A10 (solute carrier family 38 member 10)
- SP3 (Sp3 transcription factor)
- ZNF468 (zinc finger protein 468)
- SLC9A1 (solute carrier family 9 member A1)
- RNF123 (ring finger protein 123)
- PIGH (phosphatidylinositol glycan anchor biosynthesis class H)
- DSPP (dentin sialophosphoprotein)
- DYNC2H1 (dynein cytoplasmic 2 heavy chain 1)
- RWDD3 (RWD domain containing 3)
- MYO1E (myosin IE)
- CCDC85C (coiled-coil domain containing 85C)
- ULBP2 (UL16 binding protein 2)
- C17orf75 (chromosome 17 open reading frame 75)
- TBL1XR1 (TBL1X/Y related 1)
- PACS1 (phosphofurin acidic cluster sorting protein 1)
- DTWD1 (DTW motif tRNA-uridine aminocarboxypropyltransferase 1)
- PYCR3 (pyrroline-5-carboxylate reductase 3)
- RPL13P5 (ribosomal protein L13 pseudogene 5)
- WLS (Wnt ligand secretion mediator)
- TPCN1 (two pore segment channel 1)
- PARD6A (par-6 family cell polarity regulator alpha)
- CCDC25 (coiled-coil domain containing 25)
- IMPA1 (inositol monophosphatase 1)
- MRM1 (mitochondrial rRNA methyltransferase 1)
- PPIP5K2 (diphosphoinositol pentakisphosphate kinase 2)
- TRAF6 (TNF receptor associated factor 6)
- RCBTB1 (RCC1 and BTB domain containing protein 1)
- FOXA1 (forkhead box A1)
